# CPC014 MCF7 24H-c3930-10.0

Organism: Homo sapiens
Source: Enrichr library LINCS L1000 Chem Pert
Set type: genes differentially expressed after treatment with a drug or compound
Resource: https://clue.io/

Up-regulated or higher (133):
PRCP, ACTG1, CNPPD1, FBXL12, EPN2, ZNF768, MEIS3P1, ENSA, DCAF10, DPM2, ADH5, ABCA5, SH3BP5, ARID5B, UBQLN2, FAIM, CCL25, PKP3, CASP1, CEP76, IRS4, MVB12B, TFPI, ASRGL1, ITGB4,
BHLHE40, LAP3, TBC1D1, MAP3K7, NABP1, ADCYAP1, MTMR7, REEP5, AKR1C2, TRIM13, EAF2, HERC6, RPA2, PRKAG2, VWA7, DYRK2, CARMIL1, SMNDC1, CCDC59, ZXDB, DTNA, CFH, MAP4K5, PAX4, CXCR5,
KLHL21, PTK2B, FOXF1, IGF1R, MT1G, ADGRE5, UCP3, H2BC8, CNOT6, MAP2K3, AMDHD2, FSCN1, SYNRG, FERRY3, SPEN, LAMB1, FOXC2, C11orf71, CROCC, MAB21L1, CLN8, CAP2, JPT2, BATF, ATXN2L,
DICER1, NPHP4, HAVCR1, HOMER2, DTL, BNIP2, AKAP13, INVS, ERLIN1, REG1CP, CRIPT, CACNG4, SYK, GDI2, MAP2K2, CDC40, PRPF18, ITGA4, LDLRAP1, PLCE1, PWP1, ZNF33B, EZH1, CYLD, ZWILCH,
GABRA3, HSD17B11, UNC93B1, LMO4, NCR3, PNP, CYP4A11, GCFC2, DNMT3L, ZNF287, ALG12, CCR9, CACNG5, APBA1, ASMTL, HNF4A, ADAMTS7, PTPN22, DPT, ZWINT, NPTN, NXT1, NBR1, AASS, C5,
TLCD3A, ARID4B, CPD, DSG2, AQP1, SMC1A, POLE2, GUF1

Down-regulated or lower (128):
ABCD1, ABHD5, ACTB, ADAM3A, ADAM5, ADAM8, ADCK2, ADSS2, AFF1, AFM, AGFG1, AHNAK, AKAP17A, AKR1C1, ALDH6A1, AMPD2, AOAH, APC2, APOC4, APOE, ARHGAP35, ASB1, ASGR2, ATP6V1D, ATRX,
ATXN7L1, B3GALT1, B3GAT3, BABAM2, BBLN, BCL6, BCL7A, BID, BRCA2, CADM3, CALM3, CAPN3, CAPNS1, CAPRIN1, CAPRIN2, CASK, CASP2, CASP7, CASQ2, CCDC92, CCT7, CD55, CDC14A, CDH2, CDHR5,
CEP135, CES3, CIB2, CLIC4, CLPP, CLSTN1, CNOT4, COIL, COL1A1, COPB2, CPNE3, CRB1, CRISP3, CYB5B, CYP1A1, DAXX, DEGS1, DFFB, DHRS7B, DLK2, DNAH17, DNAH3, DSP, DUSP3, DUSP4,
DYNLL1, EFCAB14, EIF3K, ELF4, ELK4, ETNK1, EVA1B, EXOC2, FAM135A, FBXW4P1, FGF18, FLAD1, FLJ11292, FN1, FXR1, GABRA6, GALR3, GFI1B, GML, GOLGB1, GPD2, GRB14, GUCY1A2, GUK1, H3-3B,
HAND2, IGFBP1, IGSF3, IL1R1, KIFBP, LAGE3, LBR, LSR, MAP4K4, MEF2C, NIBAN1, PLEKHJ1, PRB1, PSME1, PSMG1, PTPRC, RAB27A, RPS6, ST3GAL5, STAT5B, STX4, SUGCT, TGFBR2, TIMM17B, TXNL4B,
ZDHHC6, ZNF274, ZNF451
